Organism: Homo sapiens
Source: Enrichr library L1000 Kinase and GPCR Perturbations
Set type: genes differentially expressed after knockdown, knockout, mutation or overexpression of the named gene
Resource: https://clue.io/

Up-regulated or higher (300):
HRC, EXOC7, GPR22, FUT3, CCDC57, FAM215A, GNAI1, PFDN4, LRRN2, L3MBTL1, FURIN, TP53AIP1, NTRK1, MC3R, ST7, TTLL5, CFAP68, KCNE1, TTC12, TEX13A, DNAJC4, P2RX6, POU1F1, BRINP2, IL36R,
DLST, NRXN2, RAPGEF3, GRM4, DMWD, CEACAM3, RASSF7, ST3GAL6, MFSD6, GPR63, C2CD3, PCDHB1, GPD2, MAGIX, NEUROG1, SCN2B, LOC100505960, KCNH6, ART3, GP6, TPSD1, ZFP2, SLITRK3, VPS53, DNAH3,
COL19A1, LOC100507424, GDPD5, AZGP1P1, COLQ, POGZ, TAX1BP1, SPICE1, MMRN2, FER1L4, VPS39, SCN1B, ST8SIA5, RAP2B, ITSN1, WWP2, OTOF, PHKA2, ADAM3A, HOOK2, INTS3, PHF1, DPF3, YY2, AGAP2,
C5AR2, TRIM23, TBX1, SLC4A3, CROCCP3, CHAT, BTK, CEP164, ISOC1, ACOX3, HMHB1, ETFB, DDR1-DT, OR7C1, MEF2D, MLLT1, DNAAF1, DNAI2, MOSPD2, RBFA, IFT38, CRYBA4, ECM2, RIMS2, RAB30,
ANKMY1, MUS81, ZNF117, NXF2, FAT2, NPHP4, ARNT, SPRYD7, SIK2, FN3K, NF1, PRKAG2, KCNJ5, SUGP1, KLHL12, EFNA5, TRIM46, SKAP1, PIBF1, PCDH11X, LOC399904, NEIL1, ID2B, AGFG2, SLC14A2,
KCNA5, DAB1, PPY2P, CDK17, TUB, LILRB2, DOCK3, MYCT1, ZNF362, ZNF549, EGR1, KCNQ3, BRWD1, RGS12, ADGRG3, MRPL41, STAG3L1, BRSK2, CNTNAP3B, KNL1, DYM, POFUT2, BTN2A1, WIF1, PRR14L,
PPFIA3, STAT6, CFAP69, TCL6, H3C8, ABCC8, ATP1B4, POU3F3, ZNF214, KIF26B, SLC1A4, MNX1, H2BC21, FAM182B, POU4F3, ARHGAP28, GNAT1, KLHDC8A, EFCAB6, FAM182A, PITX3, TAS2R8, FSTL4, SETBP1, ZNF224,
TTYH1, RGS6, ATN1, PVT1, RPL30, HOXC8, TRMT44, HYDIN, CYRIB, ASMT, IMPG2, BCL2, PRKD1, SLC4A10, SRC, GNB3, B3GAT1, LOC1720, RAP1A, SPATA6L, MAPK11, CTIF, KNTC1, CHRNB4, HCRTR1,
SLC22A13, CFAP44, GNB1L, PTCH2, PAPOLB, SIGLEC8, SEMA6A, MBTD1, SAA3P, ZNF471, RUNX2, MLL4, SSTR2, TP53I11, MAU2, LINC00588, KREMEN2, SCN11A, FAM169A, EXOC5, PCDHGA11, BMAL2, PCSK1N, ORC4, S1PR5,
SEPTIN10, PDE7B, LGR5, HCN4, CLOCK, FLJ11292, TLR2, SLC7A10, FRAT1, SUMO4, LIMK2, DLG5, LTB4R2, ADGB, NAG18, CACNA1I, QSER1, TLR4, IMPDH2, C19orf73, NRDE2, RPA4, NRIP2, NXPH4, ALPP,
FZD9, RFPL1, GP5, LZTS1, TNNI3K, DBF4B, CZIB, VHL, SPATA1, HYAL4, KCNC1, PART1, PLA2R1, ART4, LOC100507164, PLCH1, URB1, APOOL, TEX12, CHRNE, COL9A1, ADCYAP1R1, CYP11A1, OMP, SLC16A7,
PWAR5, SULT1E1, RBMXL2, CHD1L, CEP290, TSBP1, N4BP2L1, KANK3, INTS13, STK10, SHH, EXD3, DOK2, NPRL3, ST8SIA3, SMARCA1, LOC647070, MGC13053, RCE1, RTEL1, TRIM3, CRYBA2, TFDP3, LOC157562, DLD

Down-regulated or lower (300):
RMDN3, CRYGC, PCSK7, TACO1, XPOT, RPSA, FMO1, BCL7C, NLE1, PRPF38B, COG4, LEPROTL1, ERP44, IVD, RPL39, SDF2L1, RHEB, ADGRV1, ACIN1, DGKE, STAT2, PROS1, RPS23, SRSF10, BAK1,
PPM1B, LSM12, TNFRSF21, IL4, VAMP5, CHRNA6, MAP3K8, GAPDH, NME1, RAD51D, TDRD3, WNT2B, SCN10A, SLC25A5, MTHFR, NAA80, HTR1D, MIA2, RECQL5, RPL19, ELP3, CASP2, KIAA0513, INTS15, CLTB,
TOLLIP, OTUD7B, TYW1, DPF1, STAMBPL1, TAFAZZIN, VAMP7, SNRPC, UNC5C, RPL37, COX7B, MAGEB4, PSMD2, GRIN2B, HNF1A, CABP5, HSD17B10, VCPIP1, ATG3, PGAM1, BACH2, TIGD6, GPR135, STOML1, DICER1,
E2F6, MT2A, PPP4C, PDE11A, OXA1L, SLC35B1, SIX3, RPL13A, KRT37, FAM186A, RPL7A, GOLGA2P5, SZRD1, PPEF2, ADAMTS13, ENTPD2, EXOSC1, TTC31, FOXD2, TCHH, SLC35A3, TRBV10-2, TUFM, CCR6, CD2BP2,
KIF1C, RPS10, POMGNT1, RPLP0, DDX4, PTPRS, MTMR14, SYT2, MBD2, SPACA1, SLC25A30, VWA7, SYNGR3, AP2S1, GPR107, PRPF4, VSTM4, RNF8, PCDHB11, MT1X, ABCF2, SLC61A1, CLUHP3, DOC2B, HAND2,
RPL28, RPS12, CDY1, SDHB, SLC24A1, CA5B, UBXN1, COMMD9, RNF138, RPS29, HSPH1, BCL2L11, ZNRF4, ZNF408, HFE, BCL9, THAP11, IL1RN, PPIA, SDK2, THAP1, AAR2, INTS12, EXOC6B, NUP214,
GMEB2, SLC25A14, EXOSC7, UBOX5, CIAPIN1, PLA1A, DDX19A, MRM2, SEMA4D, TOR1A, LAP3, PRKAB1, ERG28, CNOT1, ATP6V0A2, RNFT1, NOL4, PCDHA2, LGALS1, SNTB2, ADRA1A, MACROH2A2, NAGLU, GGPS1, LIMD1,
P2RX3, EEF1A1, MPIG6B, BMP8A, MAP1LC3C, RRP1B, FASTKD3, URM1, BORCS6, ZNF343, POLR2C, HNRNPA1, TEDAR, G6PC3, GSK3A, DCAF10, SLC1A1, PLSCR3, SPAG7, OPRM1, DGKQ, BICDL1, RPS20, ALKBH1, SLC38A2,
DDX47, LOC100506571, ANXA7, MTMR4, TCTN3, GCFC2, RPS19, REXO4, MLYCD, DNAJB12, ATXN7L1, RPL34, NUDT13, YY1, OR7E24, ABCD4, SPHK2, SLC9A5, ZNF473, MBL2, MTIF2, C6orf47, PPP1R11, COX4I1, POLB,
SIPA1, FPR1, CWF19L1, EIF5A, CAMKK2, XPA, GLG1, POLR2D, SLC66A3, PURG, ZDHHC4, PFN1, PFKFB2, SOS2, CDC14A, FOXB1, OSGIN2, MCM3, RBP1, SNAPC5, MOS, TMLHE, CHRNB2, AP3S2, UNC13A,
OR12D2, SMG8, ENTREP3, SPRY2, USP19, CPT2, KCNA10, PES1, ZNF174, PIK3R4, BIRC5, NUP188, WIPI2, MIEF1, TYW2, STAG2, NUP37, KAT8, SMAD3, ZC3H13, SF3B3, ARHGAP17, SLC27A5, SCLY, ZNF839,
AKT1, CPN1, SRBD1, ADAMTS2, KCNC2, PTPN3, COMMD4, NDUFAF5, CHST11, TRMO, CLPP, PHOX2A, DDX28, CPNE3, RABIF, SLC38A12, OCLM, LOC100287483, GUCA1B, PDZD7, IRGC, TFEB, AP2M1, UBE2D4, PRDM16

Gene list: AKT2 knockdown 96h HEPG2
